Organism: Homo sapiens
Source: Enrichr library LINCS L1000 Chem Pert
Set type: genes differentially expressed after treatment with a drug or compound
Resource: https://clue.io/

Up-regulated or higher (83):
- WSB1 (WD repeat and SOCS box containing 1)
- CXCL2 (C-X-C motif chemokine ligand 2)
- TGM2 (transglutaminase 2)
- TAF6 (TATA-box binding protein associated factor 6)
- ELF5 (E74 like ETS transcription factor 5)
- ZNF10 (zinc finger protein 10)
- RGS9 (regulator of G protein signaling 9)
- NPM1 (nucleophosmin 1)
- SLC27A3 (solute carrier family 27 member 3)
- OR10J1 (olfactory receptor family 10 subfamily J member 1)
- ZNF83 (zinc finger protein 83)
- ID3 (inhibitor of DNA binding 3)
- ITGA4 (integrin subunit alpha 4)
- NPRL3 (NPR3 like, GATOR1 complex subunit)
- TM9SF1 (transmembrane 9 superfamily member 1)
- TFCP2 (transcription factor CP2)
- HUNK (hormonally up-regulated Neu-associated kinase)
- HLA-DRA (major histocompatibility complex, class II, DR alpha)
- KLHL26 (kelch like family member 26)
- COL4A3 (collagen type IV alpha 3 chain)
- KDR (kinase insert domain receptor)
- TMEM230 (transmembrane protein 230)
- PRPF18 (pre-mRNA processing factor 18)
- KERA (keratocan)
- IGFBP1 (insulin like growth factor binding protein 1)
- TCP11L1 (t-complex 11 like 1)
- DICER1 (dicer 1, ribonuclease III)
- NFATC4 (nuclear factor of activated T cells 4)
- FGA (fibrinogen alpha chain)
- ATXN10 (ataxin 10)
- RAB11FIP2 (RAB11 family interacting protein 2)
- SHTN1 (shootin 1)
- APMAP (adipocyte plasma membrane associated protein)
- ZNF821 (zinc finger protein 821)
- PCLAF (PCNA clamp associated factor)
- NRIP3 (nuclear receptor interacting protein 3)
- HUS1 (HUS1 checkpoint clamp component)
- PTGES (prostaglandin E synthase)
- TAF4 (TATA-box binding protein associated factor 4)
- FZD9 (frizzled class receptor 9)
- GABPB1 (GA binding protein transcription factor subunit beta 1)
- PARM1 (prostate androgen-regulated mucin-like protein 1)
- CYP2E1 (cytochrome P450 family 2 subfamily E member 1)
- ITPR1 (inositol 1,4,5-trisphosphate receptor type 1)
- LSM14A (LSM14A mRNA processing body assembly factor)
- SYTL2 (synaptotagmin like 2)
- MPP3 (MAGUK p55 scaffold protein 3)
- ZNF862 (zinc finger protein 862)
- TCF12 (transcription factor 12)
- PPIA (peptidylprolyl isomerase A)
- PPFIBP2 (PPFIB scaffold protein 2)
- KIF17 (kinesin family member 17)
- KIAA0513 (KIAA0513)
- KIF15 (kinesin family member 15)
- VIPAS39 (VPS33B interacting protein, apical-basolateral polarity regulator, spe-39 homolog)
- JMJD7 (jumonji domain containing 7)
- MARS1 (methionyl-tRNA synthetase 1)
- MTMR1 (myotubularin related protein 1)
- TMEM161A (transmembrane protein 161A)
- IL16 (interleukin 16)
- PPP6R1 (protein phosphatase 6 regulatory subunit 1)
- COX7A2 (cytochrome c oxidase subunit 7A2)
- KIAA0509
- EFCAB14 (EF-hand calcium binding domain 14)
- SLC22A17 (solute carrier family 22 member 17)
- PNP (purine nucleoside phosphorylase)
- BNIP3 (BCL2 interacting protein 3)
- HMOX1 (heme oxygenase 1)
- LMX1B (LIM homeobox transcription factor 1 beta)
- NRG1 (neuregulin 1)
- ZNF33B (zinc finger protein 33B)
- ENPP1 (ectonucleotide pyrophosphatase/phosphodiesterase 1)
- NPAS2 (neuronal PAS domain protein 2)
- HNRNPA3 (heterogeneous nuclear ribonucleoprotein A3)
- AVEN (apoptosis and caspase activation inhibitor)
- CEP104 (centrosomal protein 104)
- OGFRL1 (opioid growth factor receptor like 1)
- ID4 (inhibitor of DNA binding 4)
- TAX1BP1 (Tax1 binding protein 1)
- BRD3OS (BRD3 opposite strand)
- ZNF492 (zinc finger protein 492)
- CDC14B (cell division cycle 14B)
- IQSEC3 (IQ motif and Sec7 domain ArfGEF 3)

Down-regulated or lower (76):
ADAM28, ADGRB1, ADM, ADRB2, ADSS2, AGL, ALDH6A1, AMIGO2, AP1M2, APOE, ARFRP1, ATP4A, AURKA, BABAM2, BAHD1, BFAR, CASP2, CCDC33, CCDC40, CCDC92, CENPM, CEP83, CHD3, CIB2, CLDN18,
CLIP1, COG7, CSTF1, CYP4F11, DCPS, DENND1C, DEPDC1, DEPDC5, DNAJC4, DOCK6, DRAP1, EHD1, ELK4, EPHA3, EVA1B, EWSR1, FDFT1, FGFR2, FMO2, FOXD2, FRMD8, GAP43, GAPDH, GATA4, GDI2,
GFI1B, GPATCH8, GRN, H2BC12L, HADHB, HAS1, HEBP1, HNRNPA3P1, HNRNPH2, NALF2, PCMT1, PGRMC1, PIN1, PTPRK, RRS1, RSU1, SATB1, SEC22B, SGCB, SLC35F6, SLC5A6, TMCO1, TSPAN6, USP14, USP6NL,
WDR26

Gene list: CPC018 A549 24H-thioproperazine dimesylate-10.0
